Organism: Homo sapiens
Source: CM4AI KOLF21J CRISPRi Gene Perturbation Atlas, Harmonizome

Up-regulated genes (213):
ABHD1, ACVR2B, ADH1A, AGBL4, AICDA, ANKRD2, ANO3, ANO4, APOL1, ARHGAP15, ARHGEF15, ATG9B, ATP1A4, AXDND1, B3GNT8, BMP5, C10orf67, C17orf114, C2CD4A, C2orf80, C7orf57, CACNB1, CAGE1, CAPN1, CAPN14,
CCL15, CCR10, CD177, CDH10, CDH5, CDIN1, CEACAM21, CHCT1, CHRM1, CLDN9, CLINT1, CNDP1, CPA2, CTF1, CTTNBP2NL, CYBB, CYP4A22, DAB1, DEPP1, DHH, DHX58, DISP1, DMRTC1, DNAH8, DNASE2B,
DRD5, EDAR, EFCC1, EHF, ENPP3, EPCIP, ERAS, ERFL, EXOC3L4, EXTL1, FADS6, FAM237A, FDX2, GATA1, GBX2, GCGR, GFRA4, GFRAL, GJA4, GLRA3, GNA15, GOLGA6B, GOLGA8H, GOLGA8T, GPR132,
GRIPAP1, GSC2, GUCA1B, GUCY2D, GUCY2F, H3C13, HAMP, HBA1, HCST, HES2, HEY1, HLA-DMB, HSD17B13, HTR4, ICAM5, IFIT2, IL1R1, IL9R, IQCF1, ITGAX, ITGB7, KCNA6, KCNIP1, KCNJ15, KIF26B,
KIF4B, LCN15, LGALS9, LINC02798, LOC124903233, LPA, LRRC19, LRRC43, LRRN4CL, LSM8, LSMEM2, LY96, MAB21L3, MAGEB17, MINDY4B, MIP, MLANA, MORC1, MORN2, MS4A15, MSX2, MUC16, NEGR1, NEO1, NIPSNAP3B,
NLRP3, NMUR1, NT5C1A, NUP62CL, OLAH, OOSP1, OR2L2, OR56B4, P2RX1, P2RY8, PADI1, PALMD, PCDHAC1, PDCD6IP, PIWIL3, PLA2G12B, PLA2G5, PLCB4, PLEK2, PNMA6E, POTEF, PPARG, PPP1R3A, PRDM8, PTGER1,
PTGIR, PTH, PTPRH, RAB36, RAB44, RAD51AP2, RASAL1, REM2, RNF227, RORC, RPUSD3, SDSL, SERPINA11, SERPINB3, SHISA8, SIM2, SLC13A2, SLC22A9, SLC38A11, SLC44A1, SLC8A1, SMIM17, SMIM45, SMYD3, SOX18,
SOX30, SPAM1, SPATA22, SPINK4, SPMIP2, STKLD1, STMND1, SYNE3, SYNPO2, TAF3, TAF9B, TBPL2, TECTB, TERB2, TES, TGM5, TM4SF19, TMEM150B, TMEM31, TMEM82, TNFSF13, TOX2, TRPV6, TSPAN18, UBA7,
UCN, UCP1, USB1, VSIG2, VTCN1, WLS, ZCCHC18, ZMYND10, ZNF396, ZNF703, ZNF843, ZNF888, ZSCAN18

Silenced gene: FAM53B
